# SDHA

Organism: Homo sapiens
Source: Harmonizome dataset CM4AI KOLF21J CRISPRi Gene Perturbation Atlas
Set type: gene perturbation
Association: gene-gene perturbation associations by differential expression of gene A following perturbation of gene B
Measurement: gene expression by RNA-seq

succinate dehydrogenase complex, subunit A, flavoprotein (Fp). This gene encodes a major catalytic subunit of succinate-ubiquinone oxidoreductase, a complex of the mitochondrial respiratory chain. The complex is composed of four nuclear-encoded subunits and is localized in the mitochondrial inner membrane. Mutations in this gene have been associated with a form of mitochondrial respiratory chain deficiency known as Leigh Syndrome. A pseudogene has been identified on chromosome 3q29. Alternatively spliced transcript variants encoding different isoforms have been found for this gene. [provided by RefSeq, Jun 2014] (NCBI Entrez Gene Database, 6389)

Increased expression (231):
CCDC152, NDST4, HGF, BOLL, TSPAN8, TCF21, ANGPTL3, TMEM114, ACKR3, TAS1R1, EMCN, AMIGO1, MS4A4A, FAM151A, SLC22A9, RTL5, DNAJB13, PLA2G2C, FBXO39, CHRNA10, SLC5A2, TMEM184A, PLEKHG7, DSG4, EQTN,
TMEM100, SGPP2, NRAP, SIGLECL1, TNNI2, CELF3, ACTG2, TUBB8, RBM5, PTGFR, LRRC8C-DT, AIRE, RSPH1, THEMIS, ATP1A4, LDHC, SPACA7, PRR29, GPR101, PNOC, LRRIQ4, ZNF792, BHLHE40, C1orf146, C2orf80,
TTLL8, CLEC5A, GMNC, GNG13, NRROS, NKAPL, KIF1C-AS1, CD300LF, STX11, TFF2, SAG, TTR, HTR3E, DLK2, DLK1, CFAP52, ALPG, SMIM41, C1orf232, LOC124903372, GLYATL1B, GARIN4, GSTT4, NFILZ, JHY,
ALKAL1, DNAI7, PNPLA1, LRRC71, ARMC12, MAG, AMBP, ITK, TRIM60, PTPRQ, HHEX, SYCP2, RNF17, FOLR1, OR8D4, GOLGA6L4, OOSP1, UTS2, CCR1, CREB3L3, SLAMF1, BHLHA9, CXCL14, ULBP1, NR1I3,
TNFRSF13B, CLEC4M, BRDT, RSAD2, ZNF132, TMEM132D, RGCC, OR52N1, LRRC32, PMP2, P2RX3, ZMYND15, CATIP, LENEP, CHRNA1, DBX2, NUTM2G, SVOP, LMOD3, EDN2, CBX8, PAGE4, CDH12, CDH15, F2RL3,
SEBOX, KLF2, APBB3, ANKRD63, FAM222A, CPSF4L, ENTPD2, SERPINB10, HSD17B13, POF1B, CDC20B, DRD3, AMER3, SLC36A2, DAPL1, PADI4, SERPINB8, CCNA1, NRSN1, TIGD3, ZC3H11B, CLNK, ASCL5, CNGB1, CCL5,
ICAM4, SMIM17, ANKRD2, GOLGA8R, STOML3, SLITRK6, LAMP3, ACTR3C, FGF9, FAM161B, PFKFB1, PSD2, SNAI2, CRYBA1, ATP12A, ZNF597, GHDC, GRIN2C, SMAGP, PSMC2, KCNC1, STX7, NSUN3, DFFB, CACNB3,
BTN3A3, AMZ1, ZNF35, TPO, WDR93, SPDEF, TNFRSF18, IREB2, FBXO5, TSPAN7, SIRT1, HERC3, NAALAD2, RORA, WHAMM, ARMC7, CLSPN, TMCO1, BAZ1B, KAT6A, RNF213, GDPD2, PDE4DIP, SLC35B4, ACSM1,
CYP2B6, CALR3, NOS3, SCN2A, MFNG, HES4, WTIP, SPEN, CLK2, SLC16A3, SPATA21, ZFP36, SPDYE10, GLIS1, BCAR1, CD40, UBXN2A, SNX16, ALDOC, NCOA1, ADGRV1, CHIC1, TAP1, RSRC1, TEP1,
FAM216A, CYP39A1, ATP2C1, ZNF423, ABCC10, TENM1

Decreased expression (134):
SAMHD1, TSHR, RUMY4, ZNF773, TIRAP, TRPC6, KCNE5, KAT2A, OSBPL7, MED13L, C2orf92, CITED4, GPATCH3, PARP16, WDR4, ZSCAN23, GRIN2D, ZNF441, PNMT, ACSL6, FGF4, ZBBX, CFAP141, CXCL13, KISS1R,
PRCD, CSP2, C5orf58, SYCP1, NTRK2, LIPH, SLC46A2, PGAM2, DCAF4L1, PYDC1, DRICH1, SLC15A5, CEP19, DAND5, INSL3, PLA2G2A, GABRD, CCDC158, FNDC5, ZMYND12, TTC29, MEPE, SPEF1, PLSCR2, ABTB1,
CDHR4, TRIM28, PHKG2, SNX15, PPP3CB, SDHA, ASPNAT, BLMH, LRRC7, MCRS1, NGF, PLIN5, REEP4, ACTL6B, GAB1, SCAND3, CFAP410, CLDN18, GAPDHS, ST3GAL3, POLR1C, CNIH2, MORN4, PSMC5, DLGAP3,
AIFM1, UXS1, TSLIG1, SLITRK4, TBC1D9, FBXO43, TWIST2, HPS6, TMEM160, NAA80, CBLL1, PRKCA, SANBR, PEAK1, MRPS24, KIF15, C19orf33, TMEM238, SPIN4, DHRS7, CA14, SIPA1L1, OARD1, DENND1A, BAK1,
EIF4EBP1, NSL1, ZNF699, ALPK3, SH2D3C, CXCL3, FAM76A, CRTC3, NME1, SLC66A3, TMUB1, CCM2, GPS2, LRMDA, PPIH, OSTF1, FUCA2, CFAP90, MADCAM1, GSS, MAN2B1, DBNDD1, RPN1, TOPBP1, SMOX,
RHPN1, DOCK4, ANXA5, RHOA, ACAT2, NRXN1, SP1, DACH2, CCDC167
